# CA-43-WF29_0.1uM

Organism: Homo sapiens
Source: Harmonizome dataset NIBR DRUG-seq U2OS MoA Box Gene Expression Profiles
Set type: drug perturbation
Association: gene-drug perturbation associations by differential expression of gene following drug perturbation
Measurement: gene expression by RNA-seq

Dose=0.1uM, (2R)-1-[2-[hydroxy(phosphonooxy)phosphoryl]oxyacetyl]pyrrolidine-2-carboxylic acid, Cholesterol Biosynthesis Inhibitors targeting MVD (Novartis, 44306159)

Increased expression (16):
FKBP1A, GPX4, ANAPC11, RPL37, RPL27A, THOC6, LSM7, MRPL41, VIM, ZNF90, LGALS1, TBCB, APRT, LGALS3BP, ANXA2, TIMM8B

Link: https://pubchem.ncbi.nlm.nih.gov/compound/44306159
